BRD-A56020723_CA-074-Me_MCF7_24.0_h_10.0_um
Homo sapiens, Harmonizome dataset LINCS L1000 CMAP Signatures of Differentially Expressed Genes for Small Molecules

Set type: small molecule perturbation
Association: gene-small molecule associations by differential expression of gene following small molecule perturbation
Measurement: gene expression by L1000 assay

Increased expression (41):
1060P11.3, ABCB6, AKR1B10, AKR1C1, AKR1C2, AKR1C3, ALDH3A1, ALDH3A2, CA12, CBR3, CD93, CTSL, CYP2B7P, CYP4B1, EPHX1, GCLC, GCLM, GPX2, HMOX1, HPSE, ID1, IMPA2, MAP2, ME1, NOTCH3,
NQO1, NR0B1, PGD, PLEKHM1, RAP1GAP, S100P, SDC1, SERPINB2, SLC7A11, TALDO1, THBD, TPM4, TSPAN7, TXNRD1, UGDH, UPP1

Decreased expression (8):
- TFAP2B (transcription factor AP-2 beta)
- TUBA1A (tubulin alpha 1a)
- TSPAN4 (tetraspanin 4)
- MTA1 (metastasis associated 1)
- CRIP1 (cysteine rich protein 1)
- MAPT (microtubule associated protein tau)
- DMD (dystrophin)
- IFITM3 (interferon induced transmembrane protein 3)
